# GSE86021 1 V 3 CRENOLANIB HUMAN

Organism: Homo sapiens
Source: Enrichr library RummaGEO DrugPerturbations 2025
Set type: genes differentially expressed after treatment with a drug or compound
Resource: https://rummageo.com/

Up-regulated or higher (380):
ABCF1, ABI1, ACAA2, ACSM3, ADAT1, ADGRG1, AGGF1, AGXT, AHCY, AIFM2, AKR1B1, ALDH6A1, ALKBH2, ALOX5, AMACR, AMPD2, ANKRD10, AP4M1, ARHGAP30, ARHGEF6, ARID5A, ARTN, ASCC2, ATAD2, ATAD5,
ATP5F1B, ATP5PB, B2M, BET1L, BLOC1S2, C14orf119, C17orf67, C2CD5, CACNA2D4, CACYBP, CALCOCO2, CAMLG, CARD19, CCDC167, CCDC174, CCDC186, CCDC43, CCDC86, CCNB2, CCNT1, CD180, CD302, CD320, CD59, CD74,
CDC20, CDCA5, CDKN3, CDS2, CEBPZ, CEBPZOS, CENPF, CEP152, CHD1, CHEK2, CHMP2B, CHMP4B, CHRNB1, CHRNG, CISH, CLEC1B, CMTR2, CNST, CNTROB, COG4, COPS3, COQ6, COX19, COX4I1, CREB3L4,
CRNKL1, CRYGD, DARS2, DAZAP1, DCAF6, DDX47, DENND1C, DHTKD1, DLGAP3, DMAP1, DNAAF10, DOC2A, DOCK8, DPAGT1, DTL, DTWD2, DUSP6, ECHDC1, EEF1B2, EEF1G, EFCAB14, ELAC1, ELOA, ELP3, ENTPD4,
ERCC1, EXOC4, F11R, FAM228B, FASN, FBXO25, FUCA2, GBA2, GBP5, GCAT, GDI2, GLIPR1, GLRX2, GOLGA8A, GOLPH3L, GOLT1A, GPANK1, GPN2, GRK6, GRPEL1, GSTM1, GSTM4, GTF3C6, H2AZ2, HCK,
HCLS1, HLA-DMA, HLA-DQB2, HLA-DRA, HMCES, HMG20A, HNRNPA1, ICAM3, IDI1, IFI27L1, IFITM1, IFNAR2, IFT27, IMMP2L, ING1, INPP5D, INPP5K, INTS8, IPO11, IRF1, ISOC1, ITPR2, JMJD1C, JMJD8, JPT2,
KANK1, KIAA1586, L3MBTL3, LARP4, LARS1, LDLRAD3, LEPROT, LMO2, LRIF1, LRRC57, LRSAM1, LXN, MAN2B2, MAP10, MBD4, MED15, MEST, METTL16, MKKS, MKNK2, MPZL2, MRPL13, MRPL40, MRPL42, MRPL52,
MRPS10, MRPS18A, MRPS9, MSMO1, MSRB1, MTAP, MTFP1, MTHFD2L, NABP2, NACA, NADK2, NAPEPLD, NAPRT, NECAP1, NEURL1, NFS1, NGLY1, NME1, NNT, NOC4L, NOL11, NOL6, NOSIP, NUP107, NUP210,
OPN3, OXLD1, OXNAD1, P2RX1, P2RX7, PAF1, PCLAF, PDCL, PDE6B, PET117, PEX11B, PEX2, PIEZO2, PIGC, PIGH, PIP4K2A, PNRC2, POLR1A, POLR3C, POLRMT, PPIL4, PPP2R1B, PRC1, PRIM2, PRKAB1,
PRKDC, PRPF38A, PRPF38B, PRPF4, PRPSAP1, PSMA4, PTPN11, PTPN14, PTPN22, RAB9A, RABGGTA, RACGAP1, RASSF3, REST, RFT1, RFXANK, RHBDD3, RHOH, RHOT1, RIOX2, RIPK2, RNF2, ROBO3, RPA3, RPL11,
RPL12, RPL13A, RPL15, RPL17-C18orf32, RPL18A, RPL21, RPL23, RPL3, RPL31, RPL34, RPL35A, RPL4, RPL41, RPL6, RPL7, RPL7L1, RPL9, RPLP1, RPRD1A, RPS10-NUDT3, RPS12, RPS13, RPS14, RPS16, RPS18,
RPS2, RPS23, RPS3, RPS3A, RPS4X, RPS5, RPS6, RPS8, RRM1, RSF1, RSL1D1, SAV1, SC5D, SCHIP1, SDSL, SEPHS2, SERINC2, SERPINE2, SESN1, SIKE1, SIRAL2, SKA2, SKIDA1, SKP1, SLC35B4,
SLC39A11, SLC39A9, SLC52A2, SLC5A6, SLC9D1, SLF1, SMIM11, SMNDC1, SMUG1, SNAP47, SNRPC, SNX19, SNX29, SORD, SPCS2, SPECC1, SPPL2A, SQLE, SRP9, STAM2, STAP1, STARD7, STOML2, SUMF1, SURF2,
TAF12, TAF9B, TARBP2, TBC1D23, TCOF1, TDP2, TEX30, TFCP2, THRAP3, THUMPD3, TLK1, TMC6, TMED1, TMED9, TMEM126B, TMEM248, TMEM50B, TNFAIP1, TNFAIP8, TNFSF14, TNPO3, TOMM34, TOPORS, TOR1AIP1, TP53I3,
TPX2, TRAF3IP2, TRDMT1, TRMT10C, TSFM, TSLIG3A, TTC31, TWNK, TXNDC17, UBAC1, UBE2C, UBIAD1, UQCC4, USP48, VPS33B, WDFY2, WDR18, WDR36, WDR45B, WDR54, XRCC5, ZBED4, ZFPL1, ZFPM1, ZHX1,
ZNF107, ZNF184, ZNF350, ZNF581, ZNF766

Down-regulated or lower (66):
ACTA2 ACTBL2 ADAM28 AK3 ARMC10 ARRDC2 ATF6B BICC1 BTN3A2 C12orf43 CADM1 CANT1 CBFB CCDC171 CD47 CD99L2 COPE EIF1 ERCC6 ESCO1 FAM120AOS FDXACB1 FGF23 GTF2H1 HDAC4
HSD3B7 HSPA5 IFT20 IMPA2 KCNJ2 KIAA0825 KLF7 LPAR4 MAT2A MBLAC2 METTL23 MICOS10-NBL1 MMP7 MRPL46 MYL6 NCALD NEUROD2 NOM1 PHF12 PIK3R1 PLOD2 POMT1 POTEF PPP3CB PRKCA
PRKCB PRRG3 PSTK RAPGEF2 RNF11 RNF168 RPL10L SEPSECS SERPINF2 STIM2 TCAIM UBB UBC UBE2E3 UFL1 VPS53

Study: GSE86021
